Gene list: Genes Down-Regulated In Expression In 22 Mon CHL2 HD Mice GSE10202
Species: Homo sapiens
Database: Enrichr library HDSigDB Human 2021
Study: GSE10202
Set type: gene signatures collected for Huntington's disease research
Resource: https://www.hdinhd.org/

Genes (1786):
SLMAP, RASGRP1, CACNB1, ANKRD33B, TAF4, INTS13, ARHGEF9, SND1, PPP1CB, ADCY5, NTNG2, IGFLR1, PRAG1, HOMER1, SBK1, CCDC62, MRTFB, ID2, WASF1, DNAI1, CLDN23, PPARGC1B, CHST1, NUDT6, CCN2,
SLC4A4, TTL, CHST15, DTNB, GRM3, MBD4, HECW1, DNASE1L2, MATK, RBM28, BRMS1, SCN8A, DMPK, SH3BGRL2, SPATA2L, CYFIP2, CCR6, RBMS1, LRRC20, GPD1, PDP1, PYGL, WFS1, CAMSAP1, CA11,
ARPP19, ISYNA1, SEPTIN5, NPTN, MELK, MASP2, TENM2, PPTC7, PDE7B, GPR146, JAKMIP1, SSTR4, NAT8, AMY2B, LYRM4, SGK1, EPYC, TLNRD1, APOL1, UBTF, SLC30A10, SHB, TAF10, VWA7, TMEM107,
TBC1D4, GUCD1, CRTC1, PJA2, BLVRB, ACVRL1, GRM4, NAT14, FN3K, WSCD2, TBC1D8, GSK3B, LYNX1, FHDC1, IGFBP4, MEG3, ST6GALNAC5, CHKA, TLE4, RHOBTB2, IGSF21, FBXO3, ZNF107, FCHO1, MBP,
NEURL1, ENO4, KLK6, PAN2, TMEM223, FAM110B, KALRN, SGSM2, NAXD, RRAS, AREL1, SOWAHB, KIAA0232, KCNQ5, ZFPM1, ABCC10, TFB1M, TSPYL5, EFHD1, COX15, GIT1, SFSWAP, UBTD2, ETNPPL, NOL4L,
CHIA, ME3, KCNT1, CDPF1, TPST1, PHACTR1, MDGA2, CBR4, CATSPERD, HEBP1, BCAN, YPEL1, CA7, ARHGAP20, MECOM, INPPL1, FBXW7, ZBTB8A, SESN3, NAPA, KCNIP2, LINGO3, SMIM8, E2F5, NPTX2,
LMO7, MEI4, APOL4, FAM53B, CWC22, ARID3B, MBTPS1, KCNK13, LRTOMT, MMUT, INVS, STAU2, UGT1A4, PDPK1, TBCK, TENM4, RNF169, PYCR1, CACNA1H, LMF1, SLC9A2, EFNB2, ZNF729, COL6A4P2, N4BP2L1,
LIN7B, ACTA2, TACC1, P3H3, RINT1, SBNO1, TMEM131L, GRIN2C, NEXN, ABCB9, MKRN4P, REEP1, PKD2L1, CARNS1, CHMP1B, PLEKHM3, HSPH1, NRN1L, UMAD1, HLA-DMA, KRT10, FAT3, PDXK, RBM34, FAM241A,
MLLT10, SH2D4A, TOP3B, PRIMPOL, FAM162A, DNAAF11, CCM2, PTPN5, SOWAHA, GALNT12, SPRY2, CPNE9, SPCS3, LDLRAD4, POU3F1, RASGRP2, LMO4, KLF9, PHF12, UGT1A3, MKS1, PLCB1, DAZ3, TTYH1, PARS2,
DDIT4L, CDC25B, MYH14, HRK, YKT6, ELMOD1, CKMT1A, FXYD2, GCNT2, XKRX, PORCN, C2CD5, TSPAN10, DPY19L3, ADGRV1, GPR83, RAMP3, FAM229B, KCNK9, PGAM2, NONO, H2AZ2, UNC13A, UBQLN4, RNF112,
SCUBE3, KCNJ4, ATPAF1, KBTBD11, SLC1A1, SLITRK2, DNMT3A, BRWD1, RAP1GAP, CNST, DOC2B, VEGFD, TRAIP, ARHGEF7, SYN3, ARK2C, HNRNPDL, FBXO32, PRRT3, CDK19, CCDC24, RARRES1, RAMP1, RGS14, ABI2,
INSIG1, FAM117A, ROR1, KITLG, SGK3, STOX2, ZMYND8, SYT1, STX3, FAM78A, KREMEN1, GMPR, BRDT, PIK3R6, CD276, P4HA1, LARS2, XPR1, PRXL2C, KCNQ3, ZBTB25, GALNTL6, AK3, SNW1, PPCDC,
DAZ1, FBXO16, OGFRL1, GLI3, AGT, SMPD3, PRKAR2B, LPL, KCNMA1, COA7, CRYBG2, PSD3, EGR3, HTR6, OTUD4, CRYBG3, PPP1R1A, TRIP6, AMY1B, SLC6A2, S100PBP, SH3RF2, DIRAS2, CABCOCO1, RNF44,
SERPINB1, APC, FHIP2B, GRIA3, GABRG3, LRRC8C, LYRM9, SUGP2, TPST2, DNAH2, RARB, PPP4R1, SSBP2, ME2, NIP7, PSD, PER3, BCR, CLIP4, DDHD1, CACNG1, DNASE2, CA2, TRMT9B, BOLA3,
MAP6D1, PDE4DIP, CX3CL1, RSPH1, FRMD8P1, PCDH17, MEIG1, KCTD1, CIPC, PDLIM7, BRINP1, ERICH3, PDILT, AHNAK, CCL25, TMEM18, RBP4, CTXN1, SYNRG, XKR8, ARHGAP32, FAM131B, NAT8B, EEF2K, CSRNP1,
CDC14C, TLE1, ERC2, ADAMTS3, TNIK, CD4, PRKD1, TUBB2B, TYMS, ZNF208, ITGA5, BCORL1, CBFA2T3, AGBL5, FZD2, PLCH2, SH3GL3, ZNF91, IGFBP3, TNS2, SPTBN2, FLNA, DLG2, CSN3, SLC25A3,
EDN1, TBL1Y, HES5, COL6A1, RGS20, RPH3A, PRELID3A, DMTF1, DAZL, SLC35D3, COCH, PHKB, USP4, ANKRD10, CLMN, HTT, COQ10B, BCL11B, PPP3CA, PODXL, MRPS21, SPA17, ACSS1, TMCC1, MKRN1,
FADS1, NUDT18, UBP1, RNGTT, KCNQ2, VTI1B, MALAT1, ARL3, KYAT3, PPP1R7, GNB5, RMND5B, CAP2, DOCK4, ART3, CYP2A7, UGT1A8, CASQ2, ZMYM3, FAM184B, CAMKK1, TUBA4A, RAB40C, RASGEF1C, TSLIG1,
ARMC9, MARVELD3, PPP3CB, WWC1, PAPSS2, TNFRSF25, SRR, ST8SIA2, FAM124B, TIMP4, PLEKHG4, CHRM1, PRKCB, RTCB, GPR155, GUCY1A1, NCAM2, RFX4, TSBP1, NTSR2, ADORA2A, ANKRD11, UGT1A7, DUSP11, ANKRD63,
TTC19, ARHGAP25, BIRC6, PLK2, SLC6A6, MAPK4, INF2, LMTK2, ACYP1, WDR33, FNDC3B, TRIB3, LYNX1-SLURP2, PHACTR3, COL6A4P1, STARD10, YIPF1, TRAPPC12, ARHGEF2, MSRA, PGBD5, CDK17, COL19A1, S100A3, NAA50,
RGS2, TPM1, CCDC71, PTPRB, GRM1, MIS18A, SDCBP, HEATR3, SRPK1, TTLL11, SYNPR, SLC39A10, PRKCI, ELOVL1, SYNE1, UBE2G1, WNT2, SCN2B, RCN1, RBM25, AHCYL1, SLCO5A1, ZBTB17, PLCXD3, GRID1,
LRRN2, USP16, PCSK2, CHGB, RGS4, CEP104, RAB40A, GNG7, FBLN5, UNC13C, SDR39U1, DRC12, GRIPAP1, UBE3D, NOXRED1, LRRTM2, ETNK1, ITGB1BP1, MYO1B, SGPP2, NPL, FPR3, ATP2B1, TTPA, OVGP1,
SHANK3, ZNRF1, HDAC5, PGRMC2, PRIMA1, CPEB2, WIPF3, ZSWIM6, LRRC61, CEP63, SVIL, SLC39A2, TSPAN5, CNR1, ZDHHC14, RABL6, CETN3, TMOD1, DUSP14, PRKAG2, RUNDC1, DNAH6, ZDHHC15, NHP2, ATPSCKMT,
ADAM23, PLPP6, BCAR3, FAM43A, AKAP5, IPPK, FSTL3, ZNF566, ADCY3, GGA2, FANCB, LYSMD4, ITSN1, CSTF3, CHI3L1, MYO18A, SPRED1, TMEM14A, NRIP1, PDE1C, ANK3, SIK3, DGUOK, SCN7A, RADIL,
JAG1, RRAGD, MYH7, LRRC27, RXRG, ACTL6B, TMEM109, CLMP, JAK2, TASP1, RAB11B, GPR6, NFATC2, DEPTOR, NUCB2, WDR37, BANK1, ARSG, LAMP5, PTPRVP, PLEKHA8P1, RAB6B, NIN, IGSF23, TMEM44,
GRIK3, RIPOR2, EPHX1, RNF103, TZMP1, NECAB2, RNF32, SHISA9, LDHD, FLRT1, KATNAL2, FRMD8, RSPH10B2, VKORC1L1, EFNA3, FIG4, C8orf44-SGK3, MYH7B, TCF7, B4GALT6, CLVS1, NMNAT3, ZNF879, DDN, NR2F6,
SCN4B, GPM6B, APOL2, HPCA, IGSF9B, RBMX, LCA5L, DEK, SOCS5, ALCAM, SLC25A33, SOCS7, BPHL, PTCD1, TRIM46, ACVR1C, PHEX, VGF, TAC1, PDZD2, NUS1, HAO2, CYP2D6, TAFA5, DHRS3,
KIAA1549L, NCDN, MFSD8, CYP2A6, SYNPO, SLC24A2, GABRA2, GSTA2, CSAD, CLCN1, DUSP7, PRADC1, SEMA7A, SLC2A13, MTPN, MCTP1, SDF4, PRTG, TBL1X, WDR75, KDM4B, STYX, UGT1A10, ENC1, AMY1A,
ATG9A, PTPMT1, DYM, CDH8, SNPH, PWWP2B, CDH5, VTI1A, CDC40, PCMTD1, ARF3, LIMCH1, GFOD1, PTCHD1, ZNF878, MUSK, TIAL1, UGT1A9, DGKI, DDX12P, MTTP, FOXO1, PLEKHA8, TMEM121B, GZF1,
DNAH1, USP2, RASD2, TMEM132A, ARHGEF33, ZNF354A, RASSF3, KIF17, CDH9, LIMD2, GSTA1, HAPLN1, THRA, MBNL2, NOMO1, BAG5, PRRT4, KAZN, SLIT3, DNAJC2, ENTPD2, LSM14B, DAZ4, SFPQ, FASTKD5,
RERG, TMEM158, TMC4, PLPPR4, NBEA, TEF, PXDN, TRANK1, OPRK1, GIPC2, MFGE8, CEP128, ACAA1, UVSSA, DIAPH2, PIP5KL1, ISY1-RAB43, KLHL2, AKT3, TEX10, HPS1, SYNDIG1L, SCARB1, ERCC6L2, FGF3,
PHF14, IGHM, KIRREL3, HVCN1, RHOF, CCDC30, FBF1, TDRP, PLCL2, ZSWIM5, UNKL, IVNS1ABP, SCRN1, CHST11, ERF, DRD2, CAMKV, PIGBOS1, SIRT7, DGKB, MAPKAP1, SLC22A3, ACAT2, FRY, CEP295,
PTPRZ1, NOMO2, PDE2A, PRKCE, STRIP2, CDK8, ABHD14A, RABGAP1L, CCDC92B, ARAF, SHF, DAP, MMP16, NUPR1, DCLK3, SORCS2, JCAD, CFP, FAM131A, PDYN, NME5, MRPS9, GNAL, GALNT18, DNAI4,
TRMT61A, TMEM41A, TIA1, DAGLA, EPHX2, KDM7A, ZFP14, SFXN4, RASGEF1B, CALM1, PTPN13, CYP4F3, CNPY2, ACTN2, KCNS3, LRRC3B, CARTPT, LIPG, RAP1GAP2, ZMAT3, EIF4EBP2, CYP2A13, UBE2G2, CD24, CA12,
CUTC, CACNG2, CD59, PPP1R2, PDE8B, TXLNG, GPR12, CDH11, USF2, ARMC8, DAB1, ARHGAP33, SLC8A2, EML5, LRATD2, MPPED2, ZNRF3, TRAK1, SEMA6B, IER5, ZBTB18, SEC14L3, AJM1, PLCXD1, SERPIND1,
HTRA1, CXADR, CAT, THSD7A, GP1BB, CDHR4, TOP1MT, ALDOC, DALRD3, SFXN1, GPX6, TOMM70, HS3ST2, MCEE, ARHGDIB, LRRTM1, SLC9A1, BBS2, BMP7, HLF, POSTN, BMP2, DRAM1, DLGAP2, UGT1A5,
STK32A, ACTN1, PTCH2, CAMK2A, CDHR1, CDH7, TPM2, NANOS1, ANGEL2, FLRT3, REM2, NTAQ1, RILPL1, COA8, PCP4, IL1RAPL2, CYLD, AGAP3, ENTPD1, PDE8A, CPD, B4GALT2, PPP1CA, MXD1, RBM5,
GRIK2, ATP1A2, PRMT8, RPS6KL1, ATG10, DLST, CLDN12, TCF7L1, RPS6KA5, LGI4, RTN4RL1, PARVB, AGRN, GTF3C4, IQGAP2, MRE11, IQSEC2, JOSD1, SYMPK, THEM6, PSMD13, DAZ2, EPOP, PRKCA, NOS1,
LYPD6B, CACNA2D3, ASIC4, KRT222, CNKSR2, SREK1IP1, PKIG, IGFBP5, TOMT, DNPEP, SEPTIN11, RSPH10B, COA5, FOXP2, SHROOM2, SERPINA9, STN1, FYCO1, CAMKK2, CRH, TSPAN7, CALB1, DOCK3, PROM1, DGLUCY,
ZNF99, GRIA2, RIN1, ANKS1B, MCTS1, ITPKA, NTPCR, NIPAL3, MUS81, RAB13, ZMAT4, ACBD4, KRT77, NRP1, RBFOX1, LRRTM3, VAT1L, MUL1, ZNF653, MLLT1, PPP1R1B, SMURF1, AJAP1, WNT8B, PER1,
KCNA6, SMARCD1, CDK5RAP3, GNG13, SLC9A5, DPP10, CCDC88C, USP28, RIC8B, TBC1D5, HTR1B, ZNF804A, MMACHC, CROCC, SKI, YAP1, PENK, MYO5A, TRPC3, PHF24, MAN2A2, BRK1, AMY1C, HINT2, ADORA1,
NETO1, ASB11, CORO2A, SH2D5, PTTG1IP, CALN1, ERLIN1, RNF144A, CDC7, HTR4, AGTR1, MIB1, ZBED3, NFX1, RSPO1, GPR88, CCDC28B, FJX1, ZC3H8, UBXN2B, ETFRF1, SRF, TUBG2, WDR17, SCMH1,
PRR14L, AFF3, ST3GAL2, CKB, ID4, SUN2, FOXP1, SEC14L2, RMND5A, KCTD17, CACNG4, SLC41A1, ARFIP2, RNF207, CPLX3, MSH5, RNF166, SMAD3, MYORG, TYRO3, ABITRAM, UPB1, LZTS3, SORBS1, CHN1,
AKAP9, PRKG2, SLC25A27, DRD1, FOXO3, LRRC4C, RILPL2, PPP1R2P1, PLEKHA5, FOXG1, KCND2, CACNB4, FHIT, RGS11, IL11RA, CBR3, MAPK14, GSG1L, TRIM59, OSBP2, CELF5, USP19, SORCS3, RBBP6, CDK5R2,
PAK6, MYT1L, CPSF3, HPCAL4, GRIA1, PPP1R12C, GSTA3, GDNF, CEP41, RBCK1, MGAT5B, CCDC134, CA4, AIF1, CYP2D7, CIT, CLTC, LETMD1, TTLL3, ANKRD35, TDRD7, CELF2, IRX4, NTRK3, IFT122,
PLEC, NAPB, TIAM1, CCNYL3, GABRD, CACNB2, KLF16, CLPTM1, TLCD1, CDYL2, GAREM1, EPHA4, CST6, SNAI3, PPP3R1, PFKFB2, KLF5, AMY2A, ACKR4, NCKAP1L, OBSCN, KIAA1217, NAB2, LAMB1, STRN,
GLS, RBMS3, MMP17, ASPH, ELAPOR1, MCHR1, FAM156B, CLSPN, NAV3, MOBP, CEP57L1, FA2H, BOLA2B, IL2RB, CORO7, SIPA1L3, ABL2, BOLA2, ATP2B2, SLC68A1, LYPD1, EHBP1L1, CPNE5, NPTX1, RASL11B,
ZFYVE28, HRAS, ROCK2, KIT, MTHFD1, VRK1, SGTB, CCKBR, SMG5, SNN, ITGA9, IGF1R, RASL10A, HNRNPD, INSL5, USP7, GLCE, LONRF1, SH3PXD2A, PMEPA1, ZEB1, IQCC, CCDC12, ATL2, FNBP1L,
TARS2, SINHCAF, MACO1, GLUL, ELAVL1, PDGFRB, WDR89, CD302, EML1, MEAK7, RGS9, IMMP2L, IER5L, FZD3, ELMO1, RBKS, ALK, PRKCZ, SH3BGRL3, SEZ6, RYR1, SLC4A11, NOMO3, NT5E, PCLO,
SYCP2, KCNA4, TIMP3, ADD2, CSRNP3, ZNF318, C1QTNF12, CGREF1, DMTN, FLNB, PARD3, TECPR1, ARHGEF15, DLX6-AS1, FKTN, ICAM5, LRRK2, NTN4, ITPR1, PLXNA2, ZBTB46, RGCC, LRIG1, TMEM191B, CARD6,
CDADC1, WAC, RASGEF1A, SLC24A4, UTRN, ZIC1, HRH3, UBE2I, RAB40AL, FAM163A, PDE10A, TMEM94, GASK1B, ARHGEF39, MGAT4B, BTBD17, TUG1, TTC8, PER2, TMEM201, AEBP2, IL10RA, ANKRD13B, UEVLD, TTC38,
WDR54, ZNF436, ANKRD50, SIRT5, AP1S1, DGAT2, TMEM243, NGEF, EPHA8, KCTD8, HBEGF, UGT1A1, CACNG5, DLGAP3, AUTS2, ABI1, ATF6, FPGT, TPCN1, DYNC2I2, MSMO1, MMD2, MN1, RAPGEF4, ATF7IP,
MPPE1, PRXL2B, GPRIN3, ARHGAP27, TESC, STIM2, RRP1B, PTPRM, IAH1, CRISPLD1, CCDC66, RPRD1A, CPNE8, TCERG1L, SRRT, FPR2, CCL27, ABI3BP, ZNF385B, OPHN1, ADRA2C, ANO3, CDH13, SHPRH, ACVR2B,
ATP6V1H, PLK5, SYNE4, ZNF180, SFTPC, GPCPD1, PPP1R2B, C2CD2L, RASL10B, FIBP, ACE, IKZF4, CBS, MTO1, AGO4, SRM, RAB3IP, ZNF354B, CCNYL2, DUSP19, METTL23, GBP4, CDC14B, KCNK2, WDR62,
HOOK1, HTR1D, PRKCH, PLAC9, JPH3, DAPK1, CCNYL1, SLX4IP, SHISA7, PRR18, RAP2B, CMTM8, LRP1B, ACY1, CYSTM1, NEDD9, FGFR1OP2, MAPK1, NRDE2, CRIP2, RHBDL3, KCTD4, RBFOX3, IGBP1C, KCNAB1,
SLC7A2, HEATR6, MAN1C1, CYP46A1, SACK1D, DBP, ST8SIA3, RREB1, RPE65, ITIH3, EPHA7, LANCL1, CCNA2, U2SURP, BABAM2, TIPARP, IRAK1BP1, DUSP18, MTCL1, KCNB1, CCND2, CORO2B, STC1, CYP2C23P, ASPRV1,
MAP2K7, SMARCD3, EPB41L1, GPR158, RASGRP3, NHSL2, POMK, STK32C, MCUB, RFC5, CCNI, DMKN, NDFIP2, PITPNC1, SCARA3, NETO2, FAM163B, MSL1, ARHGAP10, CETN4P, ADAMTS2, PARP1, GSTA5, RAPGEF5, SHCBP1L,
ARPP21, OTULINL, BLOC1S1, PBX2, PTK2B, CAMK2B, SHKBP1, MAP3K3, AKT2, PAFAH2, CIART, S100A10, YBX3, BECN2, ZDHHC13, THRSP, SYNPO2, CAMK1D, FBXL16, GAS7, CDC42EP3, ASCC1, PITPNM2, BMPER, ANKZF1,
ABLIM2, VPS13A, SEC14L1, CELF1, DNAJC8, IGBP1, FRG1, HOPX, CFAP300, KCNIP3, PLXND1, PANTR1, MPP7, ENOX1, ARRDC3, JPH4, MAP3K12, CDH4, RYR3, RAB40B, IDO1, TFDP2, RAB3D, MYCN, ACSS2,
MINK1, TRIM9, SKIL, PHYHIP, PTP4A2, ARG2, ATXN1, MAST3, NRARP, SYT2, GAS5, ADCY9, UGT8, ZNF45, GDPD5, NPAS2, PCP4L1, SYT12, ZNF607, PMPCA, FNBP1, CCDC85B, CAMK1G, CKMT1B, COPG1,
LINGO1, CTTNBP2, DDX11, CENPW, ASS1, ZFX, CCNG2, KCTD21, PPP2R2A, MPRIP, CAMK4, MYH10, INKA2, MCF2L, ZNF423, MEIS2, CCNJL, ABCC12, MRAS, TDG, TGFA, BAIAP2, SMUG1, YPEL2, ZDHHC12,
INHBA, ZFYVE21, TBC1D20, GBP7, SLC35F3, FLT1, WDR45, IPO4, SLC16A6, FGFR3, SCRN3, PDCD5, LHX2, KRT25, CAPRIN1, BUB1B-PAK6, UGGT2, LRTM2, ALKBH7, PLPP3, FERMT3, FAM107A, TTYH3, CLEC1B, ZBTB47,
FTX, RALGAPA2, GMEB1, KCNV1, REXO4, RYR2, MAN1A1, SIVA1, TAMALIN, NUP35, PTGES3L, LRRC1, TMEM114, SLC37A4, RAB27B, NRGN, CMYA5, COPZ2, NIPAL2, PTHLH, WNK4, ASPHD2, NPY5R, UGT1A6, N4BP3,
SLC35B2, MAS1, TCAF1, ABCC8, PDE1B, DPF1, NSMAF, STK26, TRPS1, MBTD1, KDM3A, BCS1L, DYNLL1, WDR59, CACNA1C, DUSP12, NEK2, SELENOI, SLC8A3, NECAB1, KCNA1, BRAF, MAP7, FARP2, ATP2A2,
OTUB2, B3GNT2, HSD17B10, BNIP3, FBXW8, ACKR2, AGFG2, PELI2, HAPLN2, HSD17B8, SMYD3, DACH1, G6PD, SORT1, DGKZ, KCNA5, SPINT1, PAH, CHORDC1, CRACDL, CNOT11, POP5, SNX25, SYT9, TRIM11,
MED9, HPS4, NREP, SSBP4, JPH1, STRN4, CLCN2, KCNK1, SIPA1L1, ZBTB10, CDK5R1, PITPNM3, FGF14, SHC3, SBSN, SLC25A53, BAZ1A, METRN, TLN2, DHX35, PLVAP, TBCE, SNTG2, GAS2L1, MAN2A1,
OSBPL8, ZC3H6, PPM1F, TIAM2, IL33, RFLNB, HIRIP3, GSDME, NELL1, CINP, FBLIM1, PPP1R9A, PLEKHG5, PCF11, ADGRB1, NAV2, DUSP1, FAR1, BORA, SPEG, DTNBP1, KIAA1671, CDKN1A, ACAP2, RGS10,
ESYT3, RNF150, CD163, ICE1, PAQR9, POU3F3, CHID1, SESN1, EIF2D, ATRNL1, SLC25A37, PACSIN2, PRODH, LARGE1, SHISA2, KCNF1, RPS6KA3, POLB, ZNF706, RILP, CEP95, CSDC2, SLC1A2, NEU2, DCAF17,
TMEM164, MAP3K5, CPLX2, AIFM3, NTNG1, CEP83, CCNO, IGSF9, TBC1D30, RUNX1T1, RPS6KA4, KCNH1, TINAGL1, SLC2A8, TUBG1, TUBB2A, BHLHE40, MTM1, PML, MGLL, KCTD16, PTMS, ZNF365, IVD, ASIC1,
APOL3, POU2F2, TUT1, FAM156A, HS3ST4, GEMIN8, TSLIG3C, CBX6, ISY1, CAMK2N1, GABRA4, SPOCK3, SNTB2, SORBS2, PDPK2P, PCSK5, CAP1, COLGALT1, FIBCD1, SOX9, SOCS2, TMEM263, SIAE, ASPA, MSL2,
MYO5B, DPM3, ZFP3, AGO2, KIAA0753, RAB15, RNF8, IRAK3, NCKAP1, ADAM12, GRM7, NXPH2, LCAT, SF1, UBL4A, PLXDC1, DCLK1, IL17RC, SPATA13, MTHFSD, CRYM, HECW2, LMO2, DDX11L8, MARK2,
HEY1, CTNND2, HMBS, NIT2, TMEM191C, KCNH3, NEDD4L, MYO3B, RGS7BP, FST, GRM5
